Organism: Homo sapiens
Source: Harmonizome dataset CMAP Signatures of Differentially Expressed Genes for Small Molecules
Set type: small molecule perturbation
Association: gene-small molecule associations by differential expression of gene following small molecule perturbation
Measurement: gene expression by microarray

Increased expression (100):
- STK17B (serine/threonine kinase 17b)
- SRCAP (Snf2 related CREBBP activator protein)
- TTLL7 (tubulin tyrosine ligase like 7)
- UGDH (UDP-glucose 6-dehydrogenase)
- AKR1B10 (aldo-keto reductase family 1 member B10)
- UBE3A (ubiquitin protein ligase E3A)
- SLC7A11 (solute carrier family 7 member 11)
- SLC6A11 (solute carrier family 6 member 11)
- HABP4 (hyaluronan binding protein 4)
- CBS (cystathionine beta-synthase)
- BTBD8 (BTB domain containing 8)
- MAP7D3 (MAP7 domain containing 3)
- COPG2IT1 (COPG2 imprinted transcript 1)
- LOC399491
- ATN1 (atrophin 1)
- GNG7 (G protein subunit gamma 7)
- VEGFD (vascular endothelial growth factor D)
- SLC12A4 (solute carrier family 12 member 4)
- AKR1C1 (aldo-keto reductase family 1 member C1)
- AGTR1 (angiotensin II receptor type 1)
- XPNPEP1 (X-prolyl aminopeptidase 1)
- ADRA1D (adrenoceptor alpha 1D)
- ADAM23 (ADAM metallopeptidase domain 23)
- AKR1C3 (aldo-keto reductase family 1 member C3)
- GP5 (glycoprotein V platelet)
- GGT1 (gamma-glutamyltransferase 1)
- KRT6B (keratin 6B)
- CAV2 (caveolin 2)
- ZFAND5 (zinc finger AN1-type containing 5)
- EDRF1 (erythroid differentiation regulatory factor 1)
- ACP3 (acid phosphatase 3)
- NAV3 (neuron navigator 3)
- LRP3 (LDL receptor related protein 3)
- GCGR (glucagon receptor)
- LOC100294391
- DIO2 (iodothyronine deiodinase 2)
- EWSR1 (EWS RNA binding protein 1)
- PLXNA1 (plexin A1)
- METTL16 (methyltransferase 16, RNA N6-adenosine)
- INPP5B (inositol polyphosphate-5-phosphatase B)
- EMP1 (epithelial membrane protein 1)
- BUB1 (BUB1 mitotic checkpoint serine/threonine kinase)
- REL (REL proto-oncogene, NF-kB subunit)
- RGS5 (regulator of G protein signaling 5)
- PAOX (polyamine oxidase)
- ANGPTL4 (angiopoietin like 4)
- TCP11L1 (t-complex 11 like 1)
- GABARAPL1 (GABA type A receptor associated protein like 1)
- MAPT (microtubule associated protein tau)
- NPFFR1 (neuropeptide FF receptor 1)
- CFP (complement factor properdin)
- SEMA7A (semaphorin 7A (JohnMiltonHagen blood group))
- COL1A1 (collagen type I alpha 1 chain)
- HMOX1 (heme oxygenase 1)
- LYPD1 (LY6/PLAUR domain containing 1)
- GCLM (glutamate-cysteine ligase modifier subunit)
- CLEC4E (C-type lectin domain family 4 member E)
- MRTFA (myocardin related transcription factor A)
- TRIM16 (tripartite motif containing 16)
- LOC157562
- PLXND1 (plexin D1)
- CYP27A1 (cytochrome P450 family 27 subfamily A member 1)
- DDIT3 (DNA damage inducible transcript 3)
- ABCA11P (ATP binding cassette subfamily A member 11, pseudogene)
- CALB2 (calbindin 2)
- GNG3 (G protein subunit gamma 3)
- SH3GL3 (SH3 domain containing GRB2 like 3, endophilin A3)
- PDCD2 (programmed cell death 2)
- ALDH3A1 (aldehyde dehydrogenase 3 family member A1)
- CASP2 (caspase 2)
- DTX2 (deltex E3 ubiquitin ligase 2)
- AAGAB (alpha and gamma adaptin binding protein)
- TRIL (TLR4 interactor with leucine rich repeats)
- MAFG (MAF bZIP transcription factor G)
- OVOL1 (ovo like transcriptional repressor 1)
- AKR1C2 (aldo-keto reductase family 1 member C2)
- STC2 (stanniocalcin 2)
- SERPINA10 (serpin family A member 10)
- HAAO (3-hydroxyanthranilate 3,4-dioxygenase)
- FBXW7 (F-box and WD repeat domain containing 7)
- FZR1 (fizzy and cell division cycle 20 related 1)
- RAB6B (RAB6B, member RAS oncogene family)
- PDGFB (platelet derived growth factor subunit B)
- BRF1 (BRF1 general transcription factor IIIB subunit)
- ZFP64 (ZFP64 zinc finger protein)
- BCAN (brevican)
- CCNP (cyclin P)
- NFX1 (nuclear transcription factor, X-box binding 1)
- CAMK4 (calcium/calmodulin dependent protein kinase IV)
- SMC1A (structural maintenance of chromosomes 1A)
- GPR135 (G protein-coupled receptor 135)
- CYP3A4 (cytochrome P450 family 3 subfamily A member 4)
- RARS1 (arginyl-tRNA synthetase 1)
- CAMSAP1 (calmodulin regulated spectrin associated protein 1)
- ZSCAN31 (zinc finger and SCAN domain containing 31)
- HEXA (hexosaminidase subunit alpha)
- NR4A2 (nuclear receptor subfamily 4 group A member 2)
- ATG3 (autophagy related 3)
- SLC9A5 (solute carrier family 9 member A5)
- PTN (pleiotrophin)

Decreased expression (100):
ABHD17B ACBD4 ADAM15 AFAP1 ALOX12 ANKFY1 C1RL CA2 CCDC71 CCL24 CD33 CLEC7A CLTCL1 CPED1 CPLX2 CYP2A7 CYP39A1 DCAF4 DDN DENND5B DNAJC28 DNM3 DPF1 EDIL3 ENTPD5
EPN1 ERC2 ERN2 F2RL3 FAAP24 FBXL15 FLJ11710 GMIP GNA15 GPR27 GRK3 GSTT4 H2AC14 H2AC4 H3C2 H3C8 H4C1 H4C4 HIRA HLA-DOB HNRNPA3P1 HSPA1L HYI IFNW1 IFT54
IQSEC2 IRF8 ITIH2 KCNB1 KRT75 KRT86 LIPF LPAR6 MEGF8 MFSD6 MMP13 MMP3 MRM1 MSLN MTSS2 MXD3 N4BP2L2-IT2 NOL10 NPIPB3 NT5M ODF2 OR2B6 OSMR OTOR PCDHGA8
PLXNB3 PRB3 RAB23 RAB3D RIMS1 RIPK1 RNASE2 RND1 RWDD2A RYR1 SENP7 SERPINB2 SLC2A11 SOSTDC1 ST6GALNAC2 STARD5 TBXAS1 THRAP3 TLR2 TMPRSS4 TNS4 TRAPPC14 TRIM45 TRPC5 ZNF528

Gene list: STOCK1N-35215-6380
